SCNN1A
Homo sapiens, Harmonizome dataset LINCS L1000 CMAP CRISPR Knockout Consensus Signatures

sodium channel, non voltage gated 1 alpha subunit. Nonvoltage-gated, amiloride-sensitive, sodium channels control fluid and electrolyte transport across epithelia in many organs. These channels are heteromeric complexes consisting of 3 subunits: alpha, beta, and gamma. This gene encodes the alpha subunit, and mutations in this gene have been associated with pseudohypoaldosteronism type 1 (PHA1), a rare salt wasting disease resulting from target organ unresponsiveness to mineralocorticoids. Alternatively spliced transcript variants encoding different isoforms have been described for this gene. [provided by RefSeq, Apr 2009] (NCBI Entrez Gene Database, 6337)

Link: https://ncbi.nlm.nih.gov/gene/6337
Set type: gene perturbation
Association: gene-gene associations by differential expression of gene A following perturbation of gene B
Measurement: gene expression by L1000 assay

Increased expression (250):
XIC, IFI27, AREG, FABP4, NPIPB3, KLK10, ID4, EIF2S3, NUDT9, HSPB8, SRPX, CXCL12, AKAP12, ECM1, GUSBP3, CASP2, CCNA2, GPM6B, ANXA3, CD93, FILIP1L, RBM34, ANXA6, FHL1, MPDZ,
TYRP1, PODXL, KLK8, DCN, CD36, ZMAT3, TPBG, COL3A1, LMCD1, PFKFB3, THBS2, STK10, ABLIM1, CDH5, ATF3, MGLL, RRAGD, HTR2B, MGP, FABP7, RBMS1, RASSF2, MYH10, CRK, KLF6,
SCGB2A1, ESRP1, NOLC1, ATP8B1, TGFBR2, CDV3, CLIC5, AEBP1, PELI1, DLST, PBX3, SOX17, FMO2, ARID4A, ASAP1, KLK7, THBS4, ANK2, ESR1, ACKR3, ERG, VWF, CSRP2, SFRP4, KLK11,
U2AF1, CARHSP1, ERAP2, C7, ZNF160, FAR2, GAS1, MCAM, YIPF5, RSL1D1, HIP1, MSX1, STAT3, IL6ST, SELL, CD200, F2R, EMP1, MFAP5, EEF1A2, CLEC11A, ZNF652, PCSK1N, SSR3, SPARC,
ID3, CRIP1, RIPK2, TLR4, HEY1, VPS28, GAB2, MCL1, ILK, PEG3, PCDH9, MPO, NT5E, ZNF721, SCUBE2, EIF5A, SEMA3G, C5AR1, PCTP, TSPAN3, THBS1, PTGER4, GASK1B, CHAC1, ITGA6,
CDKN1A, ADAMTS5, UBE2G2, ABCA8, LAMA3, EDN3, SLC12A2, ACTA2, PSMA7, CTTN, FBLN5, EGR1, F2RL1, BST2, SMC1A, TNNC1, HECA, NEBL, AKIRIN1, IFI6, RCAN1, RFTN1, TMEM47, MYO1B, IGFBP2,
KLK6, BDH2, PTHLH, DDB2, RNFT1, TUBB2B, MMRN2, KIF5C, QPRT, HSPD1, COLEC11, ASCL1, EGR3, CXCL14, POSTN, NCALD, PDIA3, RASA4, IFIT3, CHMP1B, KLK13, LGALSL, TEK, MED6, PSMB7,
ASPN, MME, DDX11, FBN1, SH3BP5, SPINK2, FABP5, HERC5, DKK3, FTO, HAUS2, LIG4, EMCN, LCP1, FKBP5, PTGIS, PTPN1, PDZD2, FGFBP1, TTC39A, LAMA2, COL10A1, RUNX1, CASP7, PUF60,
NOP16, CRABP2, CELSR2, SRPX2, SNAPC3, PTK6, PRKCH, ATP6V1H, OGN, SLC5A6, SS18, MNAT1, MSL1, SERPINB5, BGN, SP110, DNAJC7, SLC4A4, AP1S2, PHYH, MFAP3L, CLTB, BHLHE41, COX6C, ZNF91,
UGT2B28, SLC67A1, PDLIM2, RMND1, SAMD9, CHD7, NPM1, RET, AHCYL1, PDE4B, SYNPO, OLFML3, ABAT, FOSB, UBXN7, RGS5, ATF6, MEN1, TMEM100, CCN2, SET, PRSS21, HAL, RIGI, TPD52

Decreased expression (249):
RPS4Y1, TGFBI, EIF1AY, SNAP25, AKR1C3, KDM5D, TPSAB1, SERPINF1, KRT19, JCHAIN, TIMM22, CYP1B1, ALOX5, IDO1, COPS7A, S100A2, APOBEC3G, AKR1C1, VSNL1, TXLNA, PTGS2, CXCL13, KRT7, AKR7A2, SCGB1A1,
EPS8, CTSH, CXCL9, CCL20, TMEM158, GSAP, CNPY3, SFN, GCLC, MET, MMP7, CD9, CRYM, IGFBP1, ATP6V0E2, IPO13, VCAM1, PTP4A2, ARNT2, NMU, TGM2, DDX3Y, CD8A, NTS, SOCS1,
NKX3-1, CD40, C3, RTN1, PLPPR1, XCL1, CXCL5, FIS1, PKM, AKR1C2, KRT17, S100A4, ANXA4, ORC1, TMEM14B, DBF4, AQP3, CHKB, CCL5, PTK2, H2BC12, SDC1, UAP1, FXYD2, VEGFA,
CP, BASP1, MYBL1, NPTN, SGMS1, CCL19, SV2B, SLCO4C1, GRIA2, S100A8, DCLK1, MMP1, ENPP2, CDKN2C, HERPUD1, EML3, INPP5A, SEPTIN10, RERE, TNFAIP8, POU2AF1, ACSL4, ABCC4, CCR2, ARHGAP22,
TBC1D31, RACGAP1, CD46, ST18, TNC, CENPU, CLDN1, NVL, NEFH, AGRN, GNAO1, ADCY1, PENK, CFB, THAP12, SLC17A7, SPON2, P3H2, H1-2, PRKACB, KCNMA1, RBM47, ALDH2, FBXO11, TRIB2,
NPM3, ANKRD36, CYB5A, NAPA, KAT2B, RAD51AP1, MAOA, HPCAL1, ZNF226, CHN2, OGFOD3, ANPEP, GNE, LBR, SLC2A1, P4HTM, GPNMB, PSPH, KDELR2, SNX10, ZBTB18, SKIC2, ENO2, SPOCK1, PAX5,
GZMH, STEAP3, CPB1, SOCS5, LGALS2, GPX1, DPM3, HMGN4, GCLM, RARRES1, MAD2L1, CD2, SLC6A8, MMP13, MUC5B, MS4A1, IL7R, SHROOM2, SETMAR, LTF, NSL1, FUT9, OLFM1, PMP22, NR0B1,
BPIFA1, TWF1, SYT1, HNMT, CAMK2N1, FGFR3, MNS1, FAM53B, PTGDS, PGAP3, PXN, PHTF2, PDZK1IP1, CLGN, PFN2, PRUNE1, EFHD2, PLA2G7, LITAF, CAMKK2, PLD3, SDF4, SLC25A11, PIEZO1, CREB3L2,
CARMIL1, LBH, ZMIZ2, FAM3C, FUCA1, SLC3A1, FTH1, DNAJC6, SFTPA2, ST6GAL1, RXRA, GNA11, KIF20A, AZF1, WNT5A, CKAP2, LYZ, GRB7, IRF2, TMT1A, ADAMDEC1, IL10RA, AMMECR1, MLF2, RANBP1,
VAMP1, KCNK3, NBL1, APMAP, CSGALNACT1, FKBP4, NEO1, COCH, GATA2, DSE, APLP2, AP5M1, NRGN, PRKCZ, ADAM9, IL7, FCER2, FKBP11, VRK1, PCP4, RAB13, TMEM106B, SDC4, RAMP1
